CPC020 VCAP 6H-BRD-K53308430-10.0
Homo sapiens, Enrichr library LINCS L1000 Chem Pert

Set type: genes differentially expressed after treatment with a drug or compound
Resource: https://clue.io/

Up-regulated or higher (34):
ANKRA2 APMAP TMEM230 CILP CDC14B CACNG5 KCND3 CSF2RA HLF ADAMTS7 PDE4DIP NAXD APOE PLS1 TDRD3 CCDC144A CHD8 ENPP1 SPAG7 CALU CLEC4A KAT8 CACNG4 ADCK2 CENPN
ARHGEF3 ACAA2 OPRM1 COPZ1 FZD2 AKAP13 PNMA2 HLA-DRA BTD

Down-regulated or lower (12):
GNAI2, SMC1A, PAK6, ZNF862, HNRNPH2, POU4F2, CDC42BPA, SHB, C6orf62, TM2D3, ZNF821, BAZ2A
